# CRCGN015_MCF10A.WT.HP_24H:C12

Organism: Homo sapiens
Source: Harmonizome dataset Carcinogenome Chemical Perturbation Carcinogenicity Signatures
Set type: small molecule perturbation
Association: gene-small molecule perturbation associations by differential expression of gene following small molecule perturbation
Measurement: gene expression by L1000 assay

cimetidine 11.11 um perturbation at 24 h in MCF10A.WT.HP (Carcinogenome)

Increased expression (7):
COMP, CXCR4, WIF1, MNAT1, GATA2, PXMP2, EIF4EBP1

Decreased expression (10):
- HMG20B (high mobility group 20B)
- SLC35F2 (solute carrier family 35 member F2)
- GDF15 (growth differentiation factor 15)
- ERC2 (ELKS/RAB6-interacting/CAST family member 2)
- RBM34 (RNA binding motif protein 34)
- RGS2 (regulator of G protein signaling 2)
- PSIP1 (PC4 and SRSF1 interacting protein 1)
- COPS7A (COP9 signalosome subunit 7A)
- UBE3C (ubiquitin protein ligase E3C)
- MFSD12 (major facilitator superfamily domain containing 12)
